Organism: Homo sapiens
Source: Enrichr library LINCS L1000 Chem Pert Consensus Sigs
Set type: genes differentially expressed after treatment with a drug or compound
Resource: https://maayanlab.cloud/sigcom-lincs/#/Download

Up-regulated or higher (243):
SPRR1B, EPS8, S100A2, CDKN1A, SLC48A1, CEMIP, TRIB3, SPRR2B, APBA2, SMAD1, BRF2, ZIC1, KRT13, RRP12, PRKRIP1, TSR1, TNFRSF1A, RAB5IF, DUSP5, ZNF23, IL2RB, NOP2, PILRB, COXFA4L2, ZNF3,
KRT16, ABHD4, TXLNA, MS4A6A, GATAD1, COL7A1, CLCA4, SERPINB4, KRABD4, CLU, GADD45A, COL3A1, CSAD, DOCK10, CX3CR1, TXN, PIEZO2, STC2, AEN, SLC75A1, AR, CALML3, PMAIP1, AKR1B10, NOD2,
SPATA20, SLC2A1, TGFA, GABRE, RRAS2, ZNF12, CXCL10, IL2RA, HILPDA, DUSP14, NAMPT, PLPP3, EFS, KRT6B, ABCC3, PPCDC, SERPINB2, MAB21L1, APTX, KEAP1, SQSTM1, SLC7A11, ASNS, KCNJ2, DDIT4,
LY6D, ZNF302, MCL1, LPAR1, DENND4B, MDK, TIMM22, ADM, NQO1, AQP3, GZMH, NVL, MKNK1, CLEC3B, ALDH3A2, STAB1, SHB, P2RY14, ZNF195, G6PD, TRMT1, SEMA4C, TRIM16, ABCA1, IL10RA,
GPX7, ZNF562, ENO2, IGFBP4, NCBP3, FAM110B, TXNL4B, EIF5, KRT17, TLK2, COL6A1, FKBP11, PUS7, NRIP1, KYNU, RHCG, MRM3, BRD2, ADO, CYP1A1, TXNRD1, NOTCH3, PPIF, SNAPC5, APOBEC3G,
AKR1C3, TLR4, AFG2B, SNX11, FTH1, ALDH1A3, LARP6, SCYL3, PSMB5, GPX2, YRDC, SPRR3, KRT15, OLFML2A, MMP13, ZNF44, RPS4Y1, NKAPD1, AIM2, TTC4, EIF6, CYP1B1, NBPF10, HMOX1, AKR1C2,
DLD, MRPS35, POPDC3, GALNT14, SFN, ADORA2B, UGDH, C1S, NUPR1, TSKU, ID1, PPP1R15A, DUSP2, JUN, BRD4, IFRD1, ZEB2, RGCC, MAGEA3, KRT6A, FOSL2, UPP1, IL1R2, AHCYL2, EPHX1,
TRIP6, MTCL1, CLEC7A, CFD, KLF4, PRR5, ZFP36, ZNF232, RND3, SFTPB, DNMBP, IL6, ATF3, SLC38A1, NR0B1, DNAJC2, SMAD3, TNFRSF10B, GZMA, SMAGP, DNTTIP2, AKR1B1, GPATCH8, HLA-B, CBR3,
FOXF2, DPH2, TTC19, ZNF189, ABCB6, ZNF202, ISG20, ALDH3A1, PGD, LAMB3, PTHLH, ZNF140, MYC, SCG5, PDGFA, TYMP, HLA-DQA1, TLR2, GRWD1, CSRNP2, FOSL1, NETO2, KDM5D, ASS1, EPHA2,
ZBTB43, CSTA, TIPARP, TRIB1, INPP1, AKR1C1, IGFBP6, CXCL8, HSPA6, DDIT3, GCLC, RBM26, GABARAPL1, CBS, ZNF410, RELB, CXCL13, GCLM

Down-regulated or lower (245):
CENPF PAK4 PTTG1IP MFHAS1 ARL6IP1 PBK SGK1 GLRX AOX1 CCNB2 FDFT1 ALDOB CCK NTS TNNT1 CSRP1 HEXB SSR3 PDZK1 TACSTD2 PDZRN3 DES PDLIM3 ECT2 TCF21
CUTA CNN1 IQGAP2 SLC1A1 HNRNPA2B1 TSPAN13 PLK1 SCGB2A1 EIF5A CCNB1 ELF5 NEK2 CCN2 AGR2 SARAF LGR4 MMP9 LXN FTO TAGLN PRG2 MYH11 TMC5 ANXA3 ACTN1
FAM111A PDXDC1 KLK2 PLN APOD CYB5B DCXR MKI67 UNC13B SCD MAP7 LSS PDP1 HOXC6 BICC1 NDC80 FLRT2 MAD2L1 LAMP5 CDH1 ATAD2 DPYSL3 CTSZ TSPAN4 IFI6
APOH MPC2 CEP55 BUB1 ALDH6A1 SPC25 NRGN ATP2A3 HAT1 TPM4 UBE2S FLNA IDI1 CKS2 KIF11 TRPM4 BCHE NFIB TUBA1A PCYOX1 HMMR SKAP2 KLK11 DEPDC1 NPY
PTTG1 WWC1 HMG20B GNAI2 SH3BGRL CLDN3 NUSAP1 ADAM10 PKP2 MINPP1 B3GNT2 IFIT1 ARHGDIB MICAL2 CENPE RARRES1 QPCT FZD6 PDGFC MRTFB C7 HLA-DMB CLIC4 DPYSL2 CCNF
ABAT KRT23 DLGAP5 SLC26A2 EMP2 NHERF1 FERMT2 FARP1 COL10A1 SLC17A3 SRC CRYM RNF128 DEPTOR GALNT3 NME4 TMEM47 NARF ZBTB16 SEC14L1 GAS1 HMGN3 METTL9 SVIL LYZ
CRIP2 ACAT2 HSD17B6 FAM107A KDELR3 BNIP3L ALCAM IDH2 FILIP1L MAGED1 FBP1 ATXN7L3B SPTBN1 ZBTB18 GRHL2 GUCY1A1 NNMT COL4A3 NCAPH SQLE CTSV LGALS2 ISG15 KIF23 UGT2B28
PSRC1 MEIS2 DHCR24 KIF14 RGS4 TFRC GTSE1 NR2F2 AGT GMPR SFRP1 INSIG1 SLC27A2 ASCL1 TNFSF10 TMSB15A ADD3 RHOBTB3 ACTG2 LGALS1 CTSH DPP4 CRYAB RAP2A ASPM
PPP3CA CDCA3 AURKA MSMO1 ASRGL1 NCALD EFEMP1 FOLR1 SOX9 SERPINA1 CALD1 LRCH4 PAK2 MSN TSPAN8 DHCR7 TMEM123 AZGP1 TGFBR2 ID4 ITGA6 QPRT PDIA3 KIF20A SLC4A4
ENC1 FXR1 DAPK1 EML4 APOA1 CRISP3 PPM1H ZMYM3 KPNA2 CETN2 ELOVL5 CDH11 AOC1 CHRDL1 TTK TM7SF2 TMEM135 NT5E GGT1 SPAG5

Gene list: ST-4062971
